Compound: lycorine
Species: Homo sapiens
Database: DSigDB
Evidence: expression signature from Connectivity Map microarrays

Down in HL60 cells (861):
ANXA11, ST3GAL1, SLC24A1, TSEN2, FANCF, NUP62, INSIG2, TTC3, CRTAP, EFHC1, SH3YL1, FKTN, CBX6, ITGB2, CLTCL1, ADRB2, GNL3, COCH, SUN1, SGK3, GLT8D1, MCM3, GALNT11, SLITRK5, CD14,
TNFAIP8, GPR63, PIP4K2B, MEST, NPIPA2, PDCD2, ZMYM3, ADCK2, RBCK1, PALM2AKAP2, RECK, CCL2, ALDH3B1, ASB13, SLC1A4, SNRPF, GOLGA8IP, C1QTNF3, BST2, HACD3, PDIA4, ARHGAP4, TERT, ERG28, IL11RA,
GLOD4, CASP2, PPAT, NMRK1, CD69, HERC5, SEPTIN6, RSAD1, DENND3, GSE1, CES2, GOLGA6L4, GATA2, HDAC4, SEPTIN9, SFI1, TNF, GTPBP3, NRGN, AK2, SYNE3, IKBKE, ENOX2, TPM1, KCTD15,
AGBL5, TSC22D3, DHRS1, RUSC1, PDXK, CYBRD1, KLF11, MSH6, P2RX1, TKT, ASNS, EIF4EBP1, ZNF512B, HIP1, TRIM16, ZC3HAV1, PSTPIP2, TRIB3, PCYOX1L, PRKY, PSTPIP1, AKAP7, GIMAP6, TRIB2, TMEM106C,
TPGS2, TRIM14, ALMS1, TPCN1, DYNC2I1, PTK2B, CENPI, SPN, CDK2AP2, TMEM131L, KANK2, TMEM109, ASAH1, GOLGA3, RALGDS, QKI, FAM20B, TMEM231, NEFH, MATK, OTULINL, DPH5, NAP1L1, PABPC4, EPM2A,
THEMIS2, RAC2, TEDC2, HSPA6, ASRGL1, MPST, XPOT, SCAMP1, MAN2A2, NPIPA1, HPCAL1, RAP1GAP2, ITGAL, DSCC1, SQLE, LRRK1, SULT1A4, ZC3H14, SLC35E1, DIXDC1, JPT2, PKD2, SERPINA1, SNORD115-7, PRMT2,
CEP83, IL17RA, PSRC1, ASS1, LONRF1, LASP1, LPCAT4, DAG1, PHOSPHO2-KLHL23, ZBED4, CHI3L1, LOC100653061, BIN2, MLST8, NREP, UGDH, SLC25A37, ZNF248, AMZ2, IRAK3, CD302, OXSM, KBTBD11, KCNAB2, MACIR,
VAV1, NUP210, NPIPA8, PASK, SELPLG, NPIPA3, CDKN2C, SNHG3, SAXO6, MNS1, TMEM120B, NHERF1, CRYZ, DPY19L2P2, RASGRP2, SUOX, ANXA8L1, EPRS1, MSRB1, SNORA73A, ATP2B4, TNFSF10, SLC25A12, KIAA0930, FHOD1,
CRYBB2P1, KNOP1, ATP2A3, DCUN1D4, RNF126, ADH5, BRD3, FBXO9, TFDP1, COLGALT1, VAT1, SAMHD1, GRK6, MAT2A, COLGALT2, DCK, GATD3, TM7SF3, FGL2, CCDC85B, MAN1B1, RITA1, CRYBB2, HERPUD1, CACNA2D3,
SLC37A4, ARIH2, GOLGA6L9, POLG2, PEBP1, IVNS1ABP, PCYOX1, LOC100130872, MNT, SMAD6, NPRL2, INAVA, RGS19, CD48, RPA1, AMPD3, PRIM1, GGH, WDR59, INHBE, DBN1, ICAM3, SNX10, PRKCD, RNF144A,
COX20, AARS1, SLC39A6, HADH, SCARB1, MPPE1, NLRP3, MSTO2P, MARCHF8, KIF21B, CSK, MEN1, FANCE, CBX5, ENTREP3, REEP5, INSIG1, MGAT5, SNORD14D, FBXO41, FKBP11, LOC202181, GRAMD4, IKZF1, SLCO4A1,
TNS1, ECI2, SNORD19B, IDH1, N4BP2L1, UNG, ADGRA3, TOR3A, FRMD4B, PECAM1, GOLGA6L10, ADAMTS1, FBXW2, SORL1, ANXA8, PKD1P1, MTCL2, SYPL1, SNAPC4, SOBP, SLC2A5, TRIP10, PPM1F, KLHL23, ST3GAL5,
RAB4A, TBC1D9B, SLC15A2, HMGCR, BCL11A, SLC25A15, GJA9-MYCBP, STAG3L1, DEXI, HCK, MPHOSPH8, CEL, REEP1, BATF3, IRF8, PHF20, THAP11, PTK2, SLC43A1, APPL1, TMEM14A, ZNF692, GUSBP9, REPIN1, LMO2,
PARP1, NOP16, MAST3, RETREG2, TRIM22, PCK2, FLT3, DGKZ, DUSP3, PTER, CALU, ADCY9, RHOF, RRS1, FCGR2B, ICMT, HERC2, RIN3, CCND2, SLC29A1, NSUN5P1, GSTM4, CAST, SLC29A2, MAP4,
LY75, MACROH2A1, MINK1, POLR3B, F8A2, DGLUCY, MID1IP1, EHBP1L1, TRIM27, PAGR1, PMS1, ABCC4, ELOVL6, ANP32A, KCTD12, SRSF7, TPD52, NPC2, UBE2I, HILPDA, NTAQ1, TRPM2, NACC2, RBL2, MORC2,
PLXNB2, CMPK1, RNASE2CP, ARHGAP45, ABCC1, LOC155060, CCNE1, GM2A, NR2F2, RBFA, PRKD3, FGR, RHOBTB3, BCL2, SHMT2, GCA, GNS, CEP70, TLR2, AKAP1, DEAF1, SNRPN, VEGFA, GINS2, ZFP64,
BNIP3L, MFHAS1, UBE2L6, GYPC, IGFBP7, RASA4B, OSBPL3, STOM, COQ8A, NT5DC2, CCZ1B, SH2D3C, MS4A3, ATG5, SIGLEC7, BLTP2, PRDM13, UBE2O, PTCH1, SPP1, LYL1, HLTF, SLX1B-SULT1A4, SNORD115-13, RAD54B,
SASH3, TDRD7, ADM, TMEM63A, RAB40B, SH3BP2, GOLGA6L3P, LGALS8, FUT4, PMS2P3, IL16, WT1, CADM1, TUBB, GTF3A, ZNF767P, MAPK12, TRAM2, HMOX2, UBE2J1, SNUPN, GOLGA8O, CHAC1, NCF1C, PTAFR,
PHGDH, GNB5, C1orf35, CYB5A, ANO10, HMGA2, CERK, P4HTM, RBM38, PATZ1, VDAC1, DNAJA1, MCAM, SETD6, GGCT, FUT7, VLDLR, ZNF232, URB2, TSPAN14, UBAC1, HMGN3, CLEC11A, LTB, ITM2C,
SEMA4A, PKP4, ENDOD1, SPG21, MYB, RRAGD, TNFRSF1B, TJP2, KIAA0485, TMEM243, THEM6, PIK3C2B, DLEU1, SPHAR, DHCR24, MKKS, SET, NQO2, GRHPR, SNORD107, TMEM97, MIEF1, PRPSAP1, RRP1B, GMCL1,
SLC7A5, MTA1, GLYR1, CAPN15, PDIA5, SEMA4D, SSH3, SHFL, CAMLG, DISC1, FAM13A, NTSR1, MAP3K5, LIPA, CDT1, FLOT2, DLX2, CEP68, PYCARD, SLC1A5, RAD9A, IMPA2, ENTR1, PRPS2, RBFOX2,
TGFBRAP1, FUCA1, URI1, CCND3, CAMK2G, CORO2A, CALHM2, TMT1A, ENTPD1-AS1, AKT1, C1orf216, MAZ, TCIRG1, ANKRD27, PGM3, ABAT, SPTSSA, GPD1L, SLC7A1, CEBPA, MFNG, SLX1A-SULT1A3, SLC27A2, BTN3A3, NCF1,
BTN3A2, IDS, ST3GAL2, MAN1C1, SOAT1, DNAAF4-CCPG1, MCM3AP-AS1, NFATC1, PUS7, TMED10, SNHG14, PRKX, PLXNA1, METTL3, CTC-338M12.4, ABCC5, VPS13A, RASSF4, CTSG, HSPA1A, RNASET2, PTPRCAP, SERPINB1, BNIP3, DZIP1,
FBXO16, SLC25A24, AHNAK, LRP3, SAC3D1, SNORD14C, DPH3P1, TCOF1, ARHGEF9, POLR1E, ST8SIA5, CARD9, ASB1, RNF44, EVL, TCFL5, IGF1R, CBS, CKAP4, MTMR4, MSH5, ALOX5, SGSM2, ALDH5A1, ALDH3A2,
LILRA2, CPT1A, ZNF395, HNRNPDL, USP22, LSS, SMYD2, PDIA6, INPP5D, SLC16A1, SEC31B, DHFR, ASIC1, SHLD2, ERMP1, RPS6KA2, SNHG17, MSMO1, NDRG3, SLC38A1, RCBTB2, ZFP36L2, SLC2A4RG, MIR1908, ENO2,
TTC3P1, HGF, BAHCC1, RGS16, HSPA1B, NGLY1, TARBP1, SLC19A1, FANCA, PRKAR2B, NCF1B, AGPAT5, CIT, SLA, RNASE2, RNF24, CHEK2, SNORD116-28, PIK3CD, UBL4A, GEMIN4, NAGA, RIOX2, ERLIN1, IPO5,
NPIPA7, ORM2, ARRB1, PAQR4, ANPEP, SFXN3, LGR4, MCUB, SEPHS1, SCRIB, MLEC, LARP1, SLC39A14, PCLAF, NTAN1, DUSP7, DPYSL2, EXTL2, NAA40, MS4A6A, RCN2, PSAT1, GFI1, SLC5A3, CHST12,
F8A3, CD300A, FADS1, STX7, C11orf21, BRD3OS, SLC6A8, RPL28, CAMKK2, INPP4A, UBE2D4, SLF2, CD1D, RIPOR1, RTN3, STXBP1, CD244, JADE2, NADK, GUSBP3, PSPH, IFFO1, CYBC1, PLXND1, SKP2,
NDRG1, RLIG1, PLOD2, PPIP5K2, APOL6, PRKCB, C8orf44-SGK3, TBC1D30, RFTN1, TREX1, RAD54L, PCOLCE2, LAIR1, STX2, GOLGA6L5P, XAF1, ANKRD36B, NUDT6, HK2, CEBPE, PGM1, SNORD115-26, CX3CR1, GRK2, CCR2,
TNS3, ENC1, SGF29, MYBL1, TBC1D9, TLCD3A, NFATC3, POLR1G, XBP1, CASP6, SCD, NR2F6, PON2, SAPCD1, ITPKB, SCPEP1, BDH1, EIF3M, ORAI2, LAPTM4B, CCPG1, RAN, GLRX, RASA4, ARHGEF10,
CEP43, RPS6KA1, ZBTB24, IFT25, SNRPA, NFATC2IP, LYST, F8A1, MRS2, FAM117A, ADCY7, MGAT1, GRB10, MAPKAPK3, PXMP2, TCF3, TENT5A, VPS37A, USP20, OSBPL1A, ATP10A, PTP4A2, MSTO1, PALB2, MYCBP,
DENND10P1, DHCR7, TBC1D2B, LINC00342, PLCXD1, PGRMC2, SLC33A1, SIAH2, ORM1, HSPA8, ZNF589, SLC27A3, TATDN2, IMPDH1, CNPY3, STC2, CBFA2T3, FZD5, SLC7A6, CDC7, MYO1F, RAD17, KDELR2, ACACA, LY75-CD302,
CTH, NISCH, S100PBP, CTBP1, PTPN6, APEX1, RECQL4, DENND10, ESYT1, NSD2, MICB, ERO1A, ABHD17A, MIR1178, C8orf60, GADD45B, LRP8, MSH2, RNF187, GET1, MYC, ATP2A2, NPIPA5, SULT1A3, NFE2,
CCNE2, C2orf68, HDHD5, ATF5, TMC6, LY9, NENF, PTH2R, BICD2, CBR1, CIDEB, ELANE, TBL1X, NASP, AP3M2, TMEM45A, DENND2D, SPON2, GPNMB, NELFB, LAT2, TSNAX-DISC1, POGLUT2, HELLS, WT1-AS,
GRN, TTC13, ZNF652, DUT, CBX1, MSH5-SAPCD1, MPHOSPH9, LPCAT1, SYK, DICER1, IL13RA1

Up in HL60 cells (862):
ABCA1, ABCB1, ABCB4, ABCG1, ABHD2, ABHD5, ABRAXAS2, ACP2, ACTG1P4, ACVR1, ACVR2A, ADAM17, ADNP2, ADORA2B, AFF4, AGFG1, AHR, AKAP13, AKIRIN1, ALG13, ALKBH1, AMY1A, AMY1B, AMY1C, AMY2A,
AMY2B, ANGEL2, ANKRD12, ANKRD17, ANKRD49, ANXA1, AP1G1, APOOL, APPBP2, AQP9, AREG, ARF6, ARFGAP2, ARHGAP26, ARID3B, ARID4B, ARID5A, ARID5B, ARIH1, ARK2N, ARL4C, ARMCX3, ARMCX5, ASF1A, ATAD2B,
ATF3, ATF6, ATF7IP, ATG2B, ATP2B1, ATP2C1, ATP6V1B2, ATXN1, AVL9, AVPI1, BACH1, BAG3, BAZ2B, BBS10, BCAS2, BCL2A1, BCL2L13, BCL3, BCL6, BCLAF1, BET1, BIRC3, BLTP3B, BLZF1, BMAL1,
BMP6, BNIP1, BRAF, BRAP, BRD2, BRD4, BRWD1, BSDC1, BTG1, BTG2, BTG3, BTN2A1, BZW1, C10orf88, C11orf68, C21orf91, CASC3, CASP1, CBLL1, CCDC186, CCDC59, CCDC88A, CCL20, CCL3, CCL3L1,
CCL3L3, CCL4, CCNH, CCNT2, CD55, CD83, CD86, CDC27, CDC37L1, CDC40, CDC5L, CDC73, CDK12, CDK14, CDK17, CDK6, CDKN1A, CDV3, CDYL, CELF1, CEMIP2, CFLAR, CGGBP1, CGRRF1, CHD1,
CHIC2, CHM, CHMP1B, CHTOP, CIRBP, CIRSR, CLDND1, CLEC2B, CLEC5A, CLIC4, CLK3, CNOT3, CNOT4, CNOT9, COIL, COPS2, COQ10B, COQ7, CRADD, CREB5, CREBBP, CREM, CRK, CSNK1A1, CSNK1D,
CSTF2T, CUX1, CXCL2, CXCL3, CXCL8, CYLD, CYP1B1, CYTH1, CYTH2, CYTIP, DAAM1, DBT, DCAF15, DCP1A, DCTN4, DCTN5, DDX27, DDX3X, DDX52, DDX6, DESI1, DHRS9, DHX8, DIABLO, DLGAP4,
DNAH17, DNAJB4, DNAJB5, DNTTIP2, DOCK10, DOCK4, DOLPP1, DOP1A, DPF2, DR1, DSE, DTNA, DUSP1, DUSP10, DUSP14, DUSP2, DUSP8, DZIP3, EAPP, EDC3, EFCAB14, EGR2, EGR3, EIF2B2, EIF4E,
EIF5, ELF1, ELL2, ELP3, EMC6, EMP1, ENPP2, ENSA, EP300, EPAS1, EPHA4, ERCC4, ERCC6, ERO1B, ETF1, ETNK1, ETS2, EXOC1, FAF2, FAM131A, FAM193A, FAM53C, FASTKD2, FBXO28, FBXW11,
FCAR, FCMR, FEM1B, FILIP1L, FKRP, FLRT2, FNDC3A, FOS, FOSB, FOSL2, FOXN2, FOXO3, FOXO3B, FPR1, FUBP1, G0S2, GAB2, GABARAPL1, GABARAPL3, GABPA, GABPB1, GBP2, GCC1, GEM, GIGYF2,
GJA1, GK, GK3, GMEB1, GMFB, GMIP, GNAS, GNG11, GOSR1, GOSR2, GPATCH2, GPATCH2L, GPATCH3, GPKOW, GPN2, GPR107, GPR183, GPR65, GRIK1-AS2, GSK3B, GTF2B, GTF2F2, GTPBP4, H1-10, H1-2,
H1-4, H1-6, H2AC11, H2AC12, H2AC13, H2AC14, H2AC15, H2AC16, H2AC17, H2AC18, H2AC19, H2AC25, H2AC4, H2AC6, H2AC7, H2AC8, H2BC10, H2BC11, H2BC12, H2BC12L, H2BC21, H2BC4, H2BC5, H2BC6, H2BC7,
H2BC8, H2BC9, H3-3A, H3-3B, H3C1, H3C10, H3C11, H3C12, H3C2, H3C3, H3C4, H3C6, H3C7, H3C8, H4C1, H4C11, H4C12, H4C13, H4C14, H4C15, H4C16, H4C2, H4C3, H4C4, H4C5,
H4C6, H4C8, H4C9, HBEGF, HBP1, HCAR3, HCCS, HCFC2, HEXIM1, HEY1, HIF1A, HIPK2, HIVEP1, HLX, HOMER1, HPS5, HRH1, HSF2, HSPE1-MOB4, HTATIP2, HUS1, ID2, ID2B, IER3, IFRD1,
IKZF5, IL10RA, IL1A, IL1B, IL1R1, IL1RN, IL24, IL2RG, INHBA, INTS6, INTS7, IP6K1, IRGQ, ITCH, ITGAV, JMJD1C, JUN, KAT5, KAT6A, KAT6B, KDM5A, KDM5B, KDM6A, KDM6B, KHNYN,
KIF18A, KIF5B, KIN, KLF10, KLF4, KLF6, KLF9, KLHL12, KLHL24, KMO, KPNA4, KPNA6, KRCC1, KRR1, KRT10, KYNU, LANCL2, LARP4, LARP4B, LGALS3, LGALS8, LIG4, LIN7C, LINS1, LOC100506403,
LOC100506718, LOC401317, LONRF3, LPAR1, LPCAT3, LPXN, LRP12, MAD2L1BP, MAFB, MAIP1, MAML1, MAP1LC3B, MAP2K4, MAP3K14, MAP3K2, MAP4K3, MAPK1IP1L, MAPRE1, MARCHF5, MARCHF7, MARCKS, MAU2, MBNL2, MCL1, MCM9,
MCTP2, MDM4, MED1, MED13, MED21, MED27, MED6, MEF2A, MEF2C, MET, METTL22, MEX3C, MFN1, MGAM, MICALL1, MIR22, MIR22HG, MIR4738, MIR612, MKLN1, MLLT11, MOB1A, MOB4, MOSPD1, MPDU1,
MPHOSPH6, MR1, MRPL46, MRPS11, MRPS18A, MRPS31, MTERF1, MTF1, MTF2, MTMR11, MTMR3, MTMR6, MTSS1, MXD1, MYNN, N4BP1, NAB1, NAB2, NABP1, NAMPT, NAPG, NAT1, NBR1, NCALD, NCOA3,
NEAT1, NECAP1, NEMP1, NF1, NFAT5, NFKB1, NFKBIE, NGDN, NIPBL, NMT1, NR2C2, NR3C1, NR4A2, NR4A3, NRBF2, NRBP1, NRG1, NRIP3, NRP1, NSUN3, NT5E, NUMB, NUP58, NXF1, OGA,
OLIG2, OLR1, OSBP, OSBPL11, OSM, P2RX4, PAF1, PAFAH1B1, PAFAH1B2, PBLD, PCGF1, PCNX1, PDE4D, PDLIM7, PEA15, PEF1, PEX13, PEX19, PGGT1B, PHF20L1, PHLDA1, PI4K2A, PI4KB, PIAS1, PICALM,
PID1, PIK3CG, PIP5K1A, PLA2G7, PLAU, PLAUR, PLEKHM2, PLIN2, PLK4, PLSCR1, PMAIP1, PNO1, PNOC, POLDIP3, POLR1F, POLR2A, POLR3C, PPARG, PPIF, PPM1A, PPM1B, PPM1D, PPP1R12A, PPP1R15A, PPP1R2,
PPP2CA, PPP2R2A, PPP2R5C, PPP3CB, PPP4R3B, PPWD1, PRDM1, PRKAA1, PRKACB, PRKAR1A, PRKD2, PRPF18, PSEN1, PSMD11, PSMD12, PSME3, PSME4, PSPC1, PTGS2, PTP4A1, PTPN1, PTPN22, PTPRC, PTPRO, PTS,
PTX3, QPCT, R3HCC1L, RAB21, RAB22A, RAB5A, RAB8B, RAB9A, RAE1, RALA, RAPGEF2, RASSF1, RB1CC1, RBM14-RBM4, RBM15, RBM19, RBM22, RBM23, RBM25, RBM34, RBM4, RBM48, RBM5, RC3H2, RDX,
REL, RELA, RELB, RESF1, RGCC, RGPD3, RGPD4, RGPD5, RGPD6, RGPD8, RGS1, RGS2, RHOB, RHOC, RIOK2, RIPK2, RIT1, RLF, RNF111, RNF114, RNF19B, RNF25, RNF6, RNMT, RO60,
RPAP1, RPF1, RPRD2, RPS6KC1, RRP12, RSF1, RSRC2, RUNX1, RYBP, SAMSN1, SAP18, SAP30, SAP30BP, SAR1A, SAR1B, SAT1, SCAF8, SCYL2, SCYL3, SDC2, SEC14L1, SEC23IP, SEC24A, SEC62, SECISBP2L,
SENP2, SENP5, SERINC1, SERPINB2, SERPINB8, SETBP1, SFPQ, SFT2D3, SGK1, SH3BP5, SH3GLB1, SHOC2, SIK3, SIPA1L1, SIRT1, SKIL, SLC12A6, SLC30A1, SLC4A1AP, SLC7A11, SMG5, SMG9, SMN1, SMN2, SMU1,
SNIP1, SNW1, SNX11, SNX13, SNX16, SOCS6, SOS1, SP2, SPAG9, SPRY2, SQSTM1, SRP19, SRPK1, SRSF6, SS18, SSBP2, STAG1, STAM2, STAP1, STK17A, STK17B, STK38L, STRN3, STX18, STX1A,
SUPT6H, SYNJ1, SYT11, TAB2, TACO1, TAF13, TAF2, TAF9, TAF9B, TANK, TCF7L2, TFE3, TFPI, TFPI2, TGIF1, THAP1, THBS1, THUMPD2, TIGAR, TIMM10B, TIPARP, TLK2, TLR1, TLR4, TLR6,
TMEM11, TMEM87A, TMF1, TMPO, TNFAIP6, TNFRSF10B, TNFRSF12A, TNFRSF21, TNFSF9, TOB2, TOP1, TOX4, TP53BP1, TPST1, TRA2B, TRAF1, TRAF3IP2, TRAF6, TRAPPC2, TREM1, TRIB1, TRIM23, TRIM33, TRIM38, TRIP11,
TRMO, TRPS1, TSC22D1, TSC22D2, TSG101, TSLIG2, TSPAN31, TSPYL1, TSSC4, TTC33, TTI2, TUBB2A, TUFT1, TUT7, TVP23B, TWF1, TXNIP, TXNL4B, UBAP1, UBE2D1, UBE2H, UBE2W, UBE3A, UBIAD1, UBL3,
UBR2, UBXN7, UPF2, UPP1, USP12, USP15, USP47, VAMP4, VCAN, VEZF1, VPS37B, VRK2, VRK3, WAPL, WARS2, WBP4, WDFY3, WDR26, WDR33, WDR48, WEE1, WIPF1, XIAP, XPO4, XRCC4,
YAF2, YAP1, YES1, YIPF4, YIPF6, YJU2, YKT6, YME1L1, YRDC, ZBED5, ZBTB10, ZBTB40, ZBTB43, ZBTB6, ZC3H13, ZCCHC10, ZCCHC4, ZEB2, ZFAND5, ZFP36, ZFR, ZFYVE16, ZKSCAN4, ZKSCAN5, ZMYM5,
ZNF10, ZNF117, ZNF134, ZNF143, ZNF200, ZNF207, ZNF211, ZNF222, ZNF223, ZNF225, ZNF226, ZNF227, ZNF230, ZNF24, ZNF267, ZNF271P, ZNF274, ZNF281, ZNF304, ZNF329, ZNF335, ZNF35, ZNF350, ZNF394, ZNF408,
ZNF430, ZNF518A, ZNF586, ZNF614, ZNF671, ZNF764, ZNF79, ZNF8, ZRSR2, ZSCAN16, ZSCAN26, ZSCAN9

Down in MCF7 cells (25):
- HSPA1A (heat shock protein family A (Hsp70) member 1A)
- INSIG1 (insulin induced gene 1)
- UBE4B (ubiquitination factor E4B)
- DNAJA1 (DnaJ heat shock protein family (Hsp40) member A1)
- SLC7A11 (solute carrier family 7 member 11)
- DIP2C (DIP2 acetate--CoA ligase C (putative))
- KCNS3 (potassium voltage-gated channel modifier subfamily S member 3)
- DDIT4 (DNA damage inducible transcript 4)
- ARB2A (ARB2 cotranscriptional regulator A)
- SNORD14D (small nucleolar RNA, C/D box 14D)
- PHTF1 (putative homeodomain transcription factor 1)
- NREP (neuronal regeneration related protein)
- ZC3HAV1 (zinc finger CCCH-type containing, antiviral 1)
- GPBP1L1 (GC-rich promoter binding protein 1 like 1)
- SNN (stannin)
- MEGF9 (multiple EGF like domains 9)
- FAM117A (family with sequence similarity 117 member A)
- CCNG1 (cyclin G1)
- HSPA1B (heat shock protein family A (Hsp70) member 1B)
- RET (ret proto-oncogene)
- HSPA8 (heat shock protein family A (Hsp70) member 8)
- ZMAT3 (zinc finger matrin-type 3)
- B3GNT2 (UDP-GlcNAc:betaGal beta-1,3-N-acetylglucosaminyltransferase 2)
- SNORD14C (small nucleolar RNA, C/D box 14C)
- HSPA2 (heat shock protein family A (Hsp70) member 2)

Up in MCF7 cells (79):
ADM, AKIP1, AREG, ARK2N, ARL14, ATF3, BHLHE40, CCN1, CLDN1, CYP1A1, CYP1B1, DDI2, DIO2, DLX2, DUSP1, DUSP10, DUSP4, ENC1, EPHA2, FERRY3, FLRT3, H2AC7, H2BC21, H3C1, H3C10,
H3C11, H3C12, H3C2, H3C3, H3C4, H3C6, H3C7, H3C8, H4C1, H4C11, H4C12, H4C13, H4C14, H4C15, H4C16, H4C2, H4C3, H4C4, H4C5, H4C6, H4C8, H4C9, JUN, KLF10, LIF,
LINS1, MAFF, MAP3K14, NEDD9, NR3C1, NUAK2, PCDH9, PHLDA1, PIP5K1A, PPP1R15A, PPP4R3B, RASSF1, RBM48, RRN3, RRN3P1, RRN3P2, SCAF8, SFT2D3, SNAI2, SOCS2, STK17B, TAF1A, TGFB2, TNFAIP3, TXNIP,
WDR33, ZMYM5, ZNF24, ZNF408

Down in PC3 cells (302):
GPBP1L1, RAB4A, DTX4, DNAJC22, PCDHAC1, FAM111A, GPR137B, CD46, IGSF3, EPHB4, RAD54B, LOC339166, TBC1D3P1-DHX40P1, ARL6IP5, PCDHA5, MTMR4, PCDHA6, PIP4K2B, ZNF32, EMP2, MIR196B, TRIM16, EPN3, FZD4, KIAA0485,
DHCR24, JADE2, PDZD2, HSPA1B, ZBTB14, GGA2, CCNF, HOXA10, LDLR, BRD3OS, GET1, SMAD6, CDH11, HOXA11, SIRPA, ZBTB18, VASH2, PTGFR, TIA1, WNT5A, LIPA, SH3TC2, PCDHA10, PPM1H, WWTR1,
PKP4, PSMD11, SSX2IP, TRIM38, ID1, SKP2, SAC3D1, MPHOSPH9, MVB12B, COL6A3, APAF1, ITGBL1, FOXN3, SHANK2, CDC50A, TCF3, DAG1, SLC7A11, PCDHA12, CCND1, PSRC1, PCDHA13, OR7E14P, PKNOX1, RASSF2,
CROT, NUAK1, DENND2B, NR2F6, TUBB, PCGF2, ZNF318, HSPA1A, FAM114A1, RAD9A, BMPR1A, ZNF395, OLFML3, BTN3A3, KDELR3, TCF4, RNFT1, LOXL1, CLCC1, SCARB2, ERMP1, XK, C6orf62, UBE4B, DEXI,
ETV1, LMNB1, FBXW2, HELLS, EIF4EBP2, RHOBTB1, BTN3A2, LHX2, CCNA2, TBL1XR1, ARMC7, SCD, MALL, CDC7, PDXK, TPBG, ZMYND8, GPRC5C, HEY1, PLAT, SNTB2, BDH1, LARP6, CERK, C2orf68,
UBL4A, MXD3, IKBKE, LY75-CD302, PCDHA1, PCDHA4, VANGL1, TRIB3, PHTF1, SPATS2L, SORL1, LAMA5, TBC1D5, IFIT1, C3orf18, NDE1, MTARC1, CD302, PIK3C2B, ERCC6L, GLRB, PPARG, MPZL2, RBM47, SLC17A5,
CXADR, RNFT2, LAMP2, SSPN, NACC2, TMEM164, TRAF5, FAM171A1, PATZ1, STRN, ZC3HAV1, IRF9, NREP, DONSON, PRKCA, PGAP2, INHBB, PCDHA7, FAM13A, MCAM, ANKMY2, ADGRA3, NPAS2, HSPA8, SLC43A3,
ALDH3A2, F3, FECH, SYDE1, WSCD1, PCDHA8, ABCD3, EIF2AK2, IL15, B3GNT2, PRAME, CALM3, PDK3, MRTFB, LRRC20, INAVA, MANSC1, TBC1D2B, POPDC3, SLC31A1, CBX5, MKI67, PCTP, PCDHA3, NFIB,
CALM2, SLC37A1, SNORD14C, ZFP64, PCDHA11, PCDHAC2, DLG3, CALU, LOC730101, MNX1, PDCL, ERBB3, MAN1A2, HOXA10-HOXA9, POGLUT2, ZNF365, PRKD3, TRAK2, CDH7, TMEM97, MAP6D1, SLC35D2, LPAR2, PBX3, CAMK2G,
FUT8, CALM1, TBL1X, FZD2, KIF20A, CCNE2, ANKRD10, SAP30L, ITPKB, HOXB13, GPSM2, SPHAR, LRRC23, ARHGEF9, PLEKHA8P1, KIAA1549L, SHROOM2, TNPO1, AGAP1, PCDHA2, P2RY2, PRKD2, HOXA9, EFNA4, FOXM1,
EEIG1, SUOX, ZNF204P, CBR3, ICMT, SLC33A1, HOXC6, DFFB, FUCA1, BCL2L1, NINJ1, TRIB2, MPPE1, BNIP3L, SEPTIN8, EPB41L4B, ZMAT3, SAXO6, SNORD14D, FGFBP1, RAB15, CDK19, MAP3K5, GPR161, PAK6,
SLF2, GPER1, METTL4, CDKN2C, HSPA2, PPIP5K2, PCYOX1, RBFOX2, DOCK10, LPCAT1, CPEB1, RPL13P5, MEX3D, SNN, FBN2, ABCC5, PTP4A2, LRP5, ARB2A, PCDHA9, GPR4, SLC23A2, PLEKHA2, CTDSPL, CA12,
PODXL, LRP8

Up in PC3 cells (507):
AEN, CSF2, ZFP36, CCL20, KRTAP4-7, ZNF571, PVR, KLHL26, P3H2, AP5Z1, MYNN, DUSP14, H4C3, NFKBIE, SCAF8, TUFT1, TERF2IP, WDR33, H2BC8, PPM1D, MAOA, PIM1, ZNF8, ZNF804A, AIRIM,
PFKFB3, CYP1B1, GMEB2, IL33R, LONRF3, IRS2, ARL14, ETS2, STOML1, NUP98, ADAMTS1, PER2, H4C8, TM2D3, RABGGTB, H4C14, CNOT4, ZNF749, BMAL1, MOCS3, H2AC15, AAR2, IGFBP3, UTP3, H2BC7,
SQSTM1, DDX10, KLHL9, BAMBI, KLHL20, JUND, RASSF1, ZNF394, H4C5, H4C1, ZNF14, H4C6, CDKN2AIP, TBC1D30, TRIM58, H4C9, SIRT1, RGS2, RELB, TOGARAM1, PNP, SLC30A1, PTPN2, BDNF, YOD1,
ZBTB48, CCN1, PLK3, SLC4A7, SAR1A, BRD2, PPRC1, TRIO, MIOS, CEBPD, ZMYM5, FGF5, DAPK3, CLU, NIP7, H2AC19, MIR1292, SLC6A10P, TNFRSF12A, SGK1, USP10, ARID3B, SPRY2, LIPT1, SNAPC1,
H3C6, RGS4, NUFIP1, NR3C2, FOXO1, ABTB2, ZNF586, IL12A, CLDN1, RASAL2, PYCR3, DMBT1, SOX4, LDB2, PALLD, DDX31, CBLB, QTRT2, MIR637, PTGER4, MT1M, PDLIM5, SNORD45B, STYK1, MT1X,
YTHDC1, HAS2, KRT16, ADPRM, USP15, HSF2, IL6, PLA2G4A, STC1, AFF4, AVPI1, MCL1, ZNF134, TXLNG, RSRC2, SENP5, ARG2, RAP1GAP2, MAFF, CSGALNACT2, TLE4, SNORD45C, RRP12, LOC100653049, ADAMTS5,
H2AC17, HMGCS1, MT1F, NR3C1, KLHL21, STK17B, ELL2, MT1H, UGCG, H2AC25, SLC35F5, RRAD, GADD45B, SF1, H2BC10, H2BC21, HEG1, H3C4, SNAI2, LOC401317, COMMD3, H3C11, ABL2, PUS3, IL24,
H4C4, TTC17, DDI2, NKX3-1, CDC42EP2, UBE2D1, PIP5K1A, USP36, PAWR, ZNF239, PTGS2, NR1D2, TFPI2, OASL, C3orf52, NOP16, AKAP12, CDK17, ESM1, KLF5, BNIP1, SIK1, CXCL3, ABRAXAS2, KRTAP2-4,
SAMD4A, NUAK2, CLK1, ODR4, MAST4, VCPKMT, ZNF136, AMOTL2, FOXJ3, CITED2, CSGALNACT1, MYC, RAI2, TAF4B, LOC100996756, DUSP10, RNMT, TRIM23, ZNF551, ZNF557, LRIG2, PDE4B, ARK2N, RUNX1, H1-2,
KMO, ZNF696, MT1P3, SNORD57, CDC73, UBIAD1, LAMB3, TMA16, KRT33A, LCMT2, ZNF335, TMEM47, SERPINB2, SAT1, ANKRD12, GEM, GMEB1, FST, ACTMAP, CCN2, ZNF7, ZNF350, UTP25, RBM48, GADD45A,
POLR1E, WBP4, ZNF408, RIOK3, TSC22D2, RHOB, BLZF1, NABP1, TFPI, GPRC5A, AREG, DDX28, FERMT2, C10orf88, BTG1, CXCL8, GDF15, H3C12, MIR612, GATA3, H2BC11, EBAG9, KRT34, PUS1, MARCHF3,
H3C3, POLR3C, H2AC14, PPP1R10, GATA6, RND3, H2AC4, DUSP4, URB2, JUN, CLK3, KRTAP1-1, POLR1F, WDR47, MAK16, H1-4, H2AC11, DLC1, SLC6A8, NIPBL, KRT17, DPH2, HDAC9, DENND4A, TMEM186,
SPSB1, RCL1, BMP2, ZBTB10, H2AC6, H2AC8, H2AC13, SIK3, NLE1, PUM3, ZNF215, CXCL2, ELL, HLX, KRTAP2-3, SEMA3A, NEDD4L, PPP4R3B, LIN37, C1orf116, H2BC12, RRAS2, RGS20, NEAT1, CHMP1B,
DYRK3, DHRS9, RBM5, PEG10, H2AC7, GTPBP4, DUSP1, DUSP2, ARMC8, ZNF274, HMOX1, CCNT2, TFB2M, PER1, MTPAP, HBEGF, ESF1, YRDC, H2AC18, GFPT2, CDKN1C, CTH, ZNF764, MITF, GTF2B,
ARID5B, ZBTB43, NXF1, CDKN1A, CLCF1, H2BC9, DHRS2, MT1E, NOLC1, STC2, CHIC2, SNORD45A, KLF4, IL11, NR4A3, BCL2A1, ANGPTL4, PHLDA1, LOC100506403, FOSL2, AKIP1, URB1, BAIAP2, JMJD4, NAV3,
TAF1A, RUNX1-IT1, ELF1, RIOK2, IL6R, COL4A6, H4C2, INTS12, NOAZFP, H2BC5, SYBU, LIG4, SMOX, ETS1, DIO3, NGF, PBLD, BIRC3, H3C7, CEBPZ, CRISPLD2, THRA, BACH1, PARP16, IKZF5,
PPAN, KDM7A, SFT2D3, TWNK, MRPS30, TIPARP, FAM110B, SYNE1, FBXO28, SLC19A2, KDM6A, SCG5, INHBA, FCMR, CYLD, H4C12, PPIF, TBX3, ARC, BRAP, H2BC12L, RRP8, CDK7, ZFP36L1, PGGT1B,
PICALM, NOL6, PTHLH, PPP4R3A, IL1B, JARID2, SINHCAF, PPP1R15A, SPHK1, TMEM40, H2BC4, H1-10, H4C16, KITLG, ZNF671, MIS12, NAT9, TSC22D1, ZNHIT2, HERC4, TMF1, FBXL12, H4C11, WDR5B, GK,
RPP38, TGFB2, JUP, KATNBL1, LIF, PLPP3, DLX2, H4C13, POLR3D, CD55, H3C1, PNO1, KDM6B, NCALD, SNORD110, ST6GALNAC5, KDM5B, FOXC1, PPP1R13L, STARD13, GCH1, MT1HL1, PMAIP1, NOP56, TNFAIP3,
DNAJB9, NR1D1, KLHL18, DIO2, VAMP2, BYSL, H3C2, RNF19B, SNORD86, CHTOP, TXNIP, UBE2H, ING3, ATF3, H2AC12, EPPK1, ADM, ARL4A, ZNHIT6, H3C10, H2BC6, LINS1, CREB5, H4C15, H2AC16,
INTS6, KLF6, TEX14, RIF1, POLR1C, H3C8, PPAN-P2RY11
